Organism: Homo sapiens
Source: Enrichr library LINCS L1000 Chem Pert
Set type: genes differentially expressed after treatment with a drug or compound
Resource: https://clue.io/

Up-regulated or higher (60):
AASS, ADAM17, ADCK2, ADH5, ANKRA2, APBB2, APEH, APOE, ARPC2, ASB4, ATP2B1, ATP6V0E2, B3GALT1, B3GALT2, BAHCC1, BMP7, BNC2, C1QA, C6orf62, CCDC106, CCL18, CD81, CD86, CD8A, CEBPD,
CENPM, CENPS, CEP135, CHRNG, EPHA3, ERAP1, ERC2-IT1, ESR1, F11R, FAM149B1, FBLN1, FZD1, GJB5, GPR22, H2AC11, HEMK1, ILK, INTS3, ITGB3, MROH9, MYDGF, NPBWR2, NR2F6, PMM2, PMP22,
PMPCA, PNLIPRP2, RARB, RUVBL1, SH3BP5, ST3GAL6, TMCC1, TMEM267, WFS1, ZNF821

Down-regulated or lower (50):
- ABCG1 (ATP binding cassette subfamily G member 1)
- ADGRE5 (adhesion G protein-coupled receptor E5)
- ALDH4A1 (aldehyde dehydrogenase 4 family member A1)
- ALG8 (ALG8 alpha-1,3-glucosyltransferase)
- BCAR3 (BCAR3 adaptor protein, NSP family member)
- BTF3P11 (basic transcription factor 3 pseudogene 11)
- CALHM2 (calcium homeostasis modulator family member 2)
- CEP104 (centrosomal protein 104)
- CHRNA5 (cholinergic receptor nicotinic alpha 5 subunit)
- CNOT3 (CCR4-NOT transcription complex subunit 3)
- CYP1A2 (cytochrome P450 family 1 subfamily A member 2)
- CYP2C9 (cytochrome P450 family 2 subfamily C member 9)
- DTX2 (deltex E3 ubiquitin ligase 2)
- EPRS1 (glutamyl-prolyl-tRNA synthetase 1)
- GAPDH (glyceraldehyde-3-phosphate dehydrogenase)
- GGA2 (golgi associated, gamma adaptin ear containing, ARF binding protein 2)
- GNB1 (G protein subunit beta 1)
- GNPAT (glyceronephosphate O-acyltransferase)
- H2BC8 (H2B clustered histone 8)
- HES1 (hes family bHLH transcription factor 1)
- IFI44L (interferon induced protein 44 like)
- IGHM (immunoglobulin heavy constant mu)
- ITGA7 (integrin subunit alpha 7)
- KIT (KIT proto-oncogene, receptor tyrosine kinase)
- LIN7A (lin-7 cell polarity scaffold A)
- MCTP1 (multiple C2 and transmembrane domain containing 1)
- MLLT11 (MLLT11 transcription factor 7 cofactor)
- MTCL1 (microtubule crosslinking factor 1)
- MYCBP2 (MYC binding protein 2)
- NPEPL1 (aminopeptidase like 1)
- PLCB3 (phospholipase C beta 3)
- PPID (peptidylprolyl isomerase D)
- PPP2R5D (protein phosphatase 2 regulatory subunit B'delta)
- REEP4 (receptor accessory protein 4)
- RPA1 (replication protein A1)
- RREB1 (ras responsive element binding protein 1)
- SUGCT (succinyl-CoA:glutarate-CoA transferase)
- TBC1D31 (TBC1 domain family member 31)
- TMEM109 (transmembrane protein 109)
- ZNF783 (zinc finger protein 783)
- ZNF79 (zinc finger protein 79)
- ZNHIT2 (zinc finger HIT-type containing 2)
- ZNHIT3 (zinc finger HIT-type containing 3)
- ZNHIT6 (zinc finger HIT-type containing 6)
- ZSCAN5A (zinc finger and SCAN domain containing 5A)
- ZSWIM1 (zinc finger SWIM-type containing 1)
- ZWILCH (zwilch kinetochore protein)
- ZWINT (ZW10 interacting kinetochore protein)
- ZXDB (zinc finger X-linked duplicated B)
- ZXDC (ZXD family zinc finger C)

Gene set: CPC005 HT29 24H-nitrofurazone-10.0
